Adagrasib_NCI-H1792
Homo sapiens, Harmonizome dataset Tahoe Therapeutics Tahoe 100M Perturbation Atlas

Adagrasib perturbation in NCI-H1792 cell line (Tahoe Therapeutics)

Set type: drug perturbation
Association: gene-drug perturbation associations by differential expression of gene following drug perturbation
Measurement: gene expression by RNA-seq

Increased expression (100):
- AKAP12 (A-kinase anchoring protein 12)
- PDE4D (phosphodiesterase 4D)
- FAM20C (FAM20C golgi associated secretory pathway kinase)
- PRELID2 (PRELI domain containing 2)
- TRIO (trio Rho guanine nucleotide exchange factor)
- KYNU (kynureninase)
- RAD51B (RAD51 paralog B)
- GPC6 (glypican 6)
- VEGFA (vascular endothelial growth factor A)
- FAM13A (family with sequence similarity 13 member A)
- CSGALNACT1 (chondroitin sulfate N-acetylgalactosaminyltransferase 1)
- PTMA (prothymosin alpha)
- UBR5 (ubiquitin protein ligase E3 component n-recognin 5)
- TFPI (tissue factor pathway inhibitor)
- RUNX2 (RUNX family transcription factor 2)
- RPS12 (ribosomal protein S12)
- MECOM (MDS1 and EVI1 complex locus)
- OS9 (OS9 endoplasmic reticulum lectin)
- DST (dystonin)
- BASP1 (brain abundant membrane attached signal protein 1)
- HIF1A (hypoxia inducible factor 1 subunit alpha)
- PAPPA (pappalysin 1)
- DLG1 (discs large MAGUK scaffold protein 1)
- ZEB2 (zinc finger E-box binding homeobox 2)
- DPYD (dihydropyrimidine dehydrogenase)
- EDIL3 (EGF like and discoidin domains 3)
- HSP90AB1 (heat shock protein 90 alpha family class B member 1)
- IFI44L (interferon induced protein 44 like)
- STAT1 (signal transducer and activator of transcription 1)
- GALNT2 (polypeptide N-acetylgalactosaminyltransferase 2)
- IFI6 (interferon alpha inducible protein 6)
- PLEKHA5 (pleckstrin homology domain containing A5)
- B2M (beta-2-microglobulin)
- CSDE1 (cold shock domain containing E1)
- PTPRR (protein tyrosine phosphatase receptor type R)
- RPL4 (ribosomal protein L4)
- LRMDA (leucine rich melanocyte differentiation associated)
- RPS3 (ribosomal protein S3)
- ZNF804A (zinc finger protein 804A)
- TPT1 (tumor protein, translationally-controlled 1)
- SERPINB6 (serpin family B member 6)
- RPS17 (ribosomal protein S17)
- ADD3 (adducin 3)
- RPL13A (ribosomal protein L13a)
- COXFA4L3 (cytochrome c oxidase associated subunit FA4L3)
- PRKCSH (PRKCSH beta subunit of glucosidase II)
- GPRC5A (G protein-coupled receptor class C group 5 member A)
- NPM1 (nucleophosmin 1)
- PID1 (phosphotyrosine interaction domain containing 1)
- HERC4 (HECT and RLD domain containing E3 ubiquitin protein ligase 4)
- MYH9 (myosin heavy chain 9)
- KDM3A (lysine demethylase 3A)
- GBE1 (1,4-alpha-glucan branching enzyme 1)
- RPL37A (ribosomal protein L37a)
- IMMP2L (inner mitochondrial membrane peptidase subunit 2)
- LHFPL2 (LHFPL tetraspan subfamily member 2)
- LIMCH1 (LIM and calponin homology domains 1)
- ETV6 (ETS variant transcription factor 6)
- LDHA (lactate dehydrogenase A)
- COL12A1 (collagen type XII alpha 1 chain)
- RPL37 (ribosomal protein L37)
- IGFBP3 (insulin like growth factor binding protein 3)
- PELI1 (pellino E3 ubiquitin protein ligase 1)
- AGFG1 (ArfGAP with FG repeats 1)
- ARID5B (AT-rich interaction domain 5B)
- APOLD1 (apolipoprotein L domain containing 1)
- HNRNPU (heterogeneous nuclear ribonucleoprotein U)
- FBXO32 (F-box protein 32)
- BABAM2 (BRISC and BRCA1 A complex member 2)
- FNDC3B (fibronectin type III domain containing 3B)
- LRRFIP1 (LRR binding FLII interacting protein 1)
- RPL3 (ribosomal protein L3)
- HNRNPA1 (heterogeneous nuclear ribonucleoprotein A1)
- CALR (calreticulin)
- SLC44A1 (solute carrier family 44 member 1)
- EEF1A1 (eukaryotic translation elongation factor 1 alpha 1)
- ZMYND8 (zinc finger MYND-type containing 8)
- OGA (O-GlcNAcase)
- PPP1R15A (protein phosphatase 1 regulatory subunit 15A)
- HLA-A (major histocompatibility complex, class I, A)
- EIF4H (eukaryotic translation initiation factor 4H)
- PHF3 (PHD finger protein 3)
- SAMD9 (sterile alpha motif domain containing 9)
- ARHGAP32 (Rho GTPase activating protein 32)
- NFE2L1 (NFE2 like bZIP transcription factor 1)
- OPTN (optineurin)
- RNF145 (ring finger protein 145)
- VMP1 (vacuole membrane protein 1)
- STRN3 (striatin 3)
- CEP250 (centrosomal protein 250)
- PTGR1 (prostaglandin reductase 1)
- ANXA1 (annexin A1)
- PNPT1 (polyribonucleotide nucleotidyltransferase 1)
- SCD (stearoyl-CoA desaturase)
- KCTD16 (potassium channel tetramerization domain containing 16)
- FANK1 (fibronectin type III and ankyrin repeat domains 1)
- PTPRF (protein tyrosine phosphatase receptor type F)
- SP100 (SP100 nuclear body protein)
- IFI44 (interferon induced protein 44)
- TGFBI (transforming growth factor beta induced)

Decreased expression (100):
- CXCL8 (C-X-C motif chemokine ligand 8)
- CD44 (CD44 molecule (IN blood group))
- EFNA5 (ephrin A5)
- VIM (vimentin)
- CDH13 (cadherin 13)
- STC1 (stanniocalcin 1)
- PHLDA1 (pleckstrin homology like domain family A member 1)
- SERPINE1 (serpin family E member 1)
- HMGA2 (high mobility group AT-hook 2)
- NDRG1 (N-myc downstream regulated 1)
- GRB10 (growth factor receptor bound protein 10)
- GOLGA4 (golgin A4)
- MAP4K4 (mitogen-activated protein kinase kinase kinase kinase 4)
- P4HB (prolyl 4-hydroxylase subunit beta)
- CD55 (CD55 molecule (Cromer blood group))
- ANKRD28 (ankyrin repeat domain 28)
- AKAP13 (A-kinase anchoring protein 13)
- ITGA2 (integrin subunit alpha 2)
- MT2A (metallothionein 2A)
- RICTOR (RPTOR independent companion of MTOR complex 2)
- CDCP1 (CUB domain containing protein 1)
- SRGAP1 (SLIT-ROBO Rho GTPase activating protein 1)
- GAPDH (glyceraldehyde-3-phosphate dehydrogenase)
- APBB2 (amyloid beta precursor protein binding family B member 2)
- SMAD3 (SMAD family member 3)
- EGR1 (early growth response 1)
- KDM2A (lysine demethylase 2A)
- CAMK1D (calcium/calmodulin dependent protein kinase ID)
- ABL2 (ABL proto-oncogene 2, non-receptor tyrosine kinase)
- FAM107B (family with sequence similarity 107 member B)
- NAMPT (nicotinamide phosphoribosyltransferase)
- NAV2 (neuron navigator 2)
- TFPI2 (tissue factor pathway inhibitor 2)
- ANTXR2 (ANTXR cell adhesion molecule 2)
- HSPA5 (heat shock protein family A (Hsp70) member 5)
- MSRB3 (methionine sulfoxide reductase B3)
- ERRFI1 (ERBB receptor feedback inhibitor 1)
- FN1 (fibronectin 1)
- KMT2E (lysine methyltransferase 2E (inactive))
- MTSS1 (MTSS I-BAR domain containing 1)
- TBC1D8 (TBC1 domain family member 8)
- PITPNC1 (phosphatidylinositol transfer protein cytoplasmic 1)
- PCBP2 (poly(rC) binding protein 2)
- LOX (lysyl oxidase)
- EGFR (epidermal growth factor receptor)
- RABGEF1 (RAB guanine nucleotide exchange factor 1)
- MCL1 (MCL1 apoptosis regulator, BCL2 family member)
- RAP1B (RAP1B, member of RAS oncogene family)
- RAB1A (RAB1A, member RAS oncogene family)
- SEMA3A (semaphorin 3A)
- HMGA1 (high mobility group AT-hook 1)
- RUNX1 (RUNX family transcription factor 1)
- GFPT1 (glutamine--fructose-6-phosphate transaminase 1)
- SIPA1L1 (signal induced proliferation associated 1 like 1)
- ZC3H12C (zinc finger CCCH-type containing 12C)
- PTGS2 (prostaglandin-endoperoxide synthase 2)
- ARIH1 (ariadne RBR E3 ubiquitin protein ligase 1)
- PDIA3 (protein disulfide isomerase family A member 3)
- FTH1 (ferritin heavy chain 1)
- SEC31A (SEC31 homolog A, COPII component)
- GFPT2 (glutamine--fructose-6-phosphate transaminase 2)
- LMAN1 (lectin, mannose binding 1)
- ELL2 (elongation factor for RNA polymerase II 2)
- NRP1 (neuropilin 1)
- PRG2 (proteoglycan 2, pro eosinophil major basic protein)
- RAB7A (RAB7A, member RAS oncogene family)
- ABTB2 (ankyrin repeat and BTB domain containing 2)
- EMP1 (epithelial membrane protein 1)
- PALM2AKAP2 (PALM2 and AKAP2 fusion)
- MAST4 (microtubule associated serine/threonine kinase family member 4)
- ARF4 (ARF GTPase 4)
- CALU (calumenin)
- SEC24A (SEC24 homolog A, COPII component)
- ECE1 (endothelin converting enzyme 1)
- FOSB (FosB proto-oncogene, AP-1 transcription factor subunit)
- DCBLD2 (discoidin, CUB and LCCL domain containing 2)
- PABPC1 (poly(A) binding protein cytoplasmic 1)
- DDIT3 (DNA damage inducible transcript 3)
- SYNJ2 (synaptojanin 2)
- NFATC2 (nuclear factor of activated T cells 2)
- ESYT2 (extended synaptotagmin 2)
- MYO10 (myosin X)
- RBPJ (recombination signal binding protein for immunoglobulin kappa J region)
- ATP2B1 (ATPase plasma membrane Ca2+ transporting 1)
- ZSWIM6 (zinc finger SWIM-type containing 6)
- PARD3 (par-3 family cell polarity regulator)
- FOS (Fos proto-oncogene, AP-1 transcription factor subunit)
- RAB5A (RAB5A, member RAS oncogene family)
- FLNB (filamin B)
- NPC1 (NPC intracellular cholesterol transporter 1)
- SPAG9 (sperm associated antigen 9)
- NPAS2 (neuronal PAS domain protein 2)
- SPRED2 (sprouty related EVH1 domain containing 2)
- BLZF1 (basic leucine zipper nuclear factor 1)
- IER3 (immediate early response 3)
- MINDY2 (MINDY lysine 48 deubiquitinase 2)
- NR3C1 (nuclear receptor subfamily 3 group C member 1)
- MYADM (myeloid associated differentiation marker)
- JARID2 (jumonji and AT-rich interaction domain containing 2)
- RERE (arginine-glutamic acid dipeptide repeats)
